Organism: Homo sapiens
Source: Harmonizome dataset LINCS L1000 CMAP Signatures of Differentially Expressed Genes for Small Molecules
Set type: small molecule perturbation
Association: gene-small molecule associations by differential expression of gene following small molecule perturbation
Measurement: gene expression by L1000 assay

Increased expression (58):
- 1060P11.3
- ARHGEF2 (Rho/Rac guanine nucleotide exchange factor 2)
- ASNS (asparagine synthetase (glutamine-hydrolyzing))
- ATP2B1 (ATPase plasma membrane Ca2+ transporting 1)
- BLNK (B cell linker)
- BLVRB (biliverdin reductase B)
- BMP2 (bone morphogenetic protein 2)
- CBLB (Cbl proto-oncogene B)
- CD24 (CD24 molecule)
- CD55 (CD55 molecule (Cromer blood group))
- CDKN1A (cyclin dependent kinase inhibitor 1A)
- CRISP3 (cysteine rich secretory protein 3)
- CTH (cystathionine gamma-lyase)
- CXCL3 (C-X-C motif chemokine ligand 3)
- CXCL8 (C-X-C motif chemokine ligand 8)
- CXCR4 (C-X-C motif chemokine receptor 4)
- DDIT3 (DNA damage inducible transcript 3)
- DUSP5 (dual specificity phosphatase 5)
- DYRK3 (dual specificity tyrosine phosphorylation regulated kinase 3)
- EIF2AK3 (eukaryotic translation initiation factor 2 alpha kinase 3)
- FADS1 (fatty acid desaturase 1)
- GARS1 (glycyl-tRNA synthetase 1)
- GDF15 (growth differentiation factor 15)
- GRB10 (growth factor receptor bound protein 10)
- H1-0 (H1.0 linker histone)
- HBP1 (HMG-box transcription factor 1)
- HMOX1 (heme oxygenase 1)
- HSPA13 (heat shock protein family A (Hsp70) member 13)
- HYOU1 (hypoxia up-regulated 1)
- INSIG1 (insulin induced gene 1)
- KLF5 (KLF transcription factor 5)
- MAFF (MAF bZIP transcription factor F)
- MAN1A1 (mannosidase alpha class 1A member 1)
- MMP1 (matrix metallopeptidase 1)
- NAMPT (nicotinamide phosphoribosyltransferase)
- NDRG1 (N-myc downstream regulated 1)
- NPC1 (NPC intracellular cholesterol transporter 1)
- NUPR1 (nuclear protein 1, transcriptional regulator)
- PCK2 (phosphoenolpyruvate carboxykinase 2, mitochondrial)
- PDGFA (platelet derived growth factor subunit A)
- PHLDA1 (pleckstrin homology like domain family A member 1)
- PIP5K1B (phosphatidylinositol-4-phosphate 5-kinase type 1 beta)
- PLEKHM1 (pleckstrin homology and RUN domain containing M1)
- PPP1R15A (protein phosphatase 1 regulatory subunit 15A)
- PTGS2 (prostaglandin-endoperoxide synthase 2)
- RIOK3 (RIO kinase 3)
- SEC24D (SEC24 homolog D, COPII component)
- SEL1L3 (SEL1L family member 3)
- SLC2A3 (solute carrier family 2 member 3)
- SLC7A11 (solute carrier family 7 member 11)
- SQSTM1 (sequestosome 1)
- SRGN (serglycin)
- STC1 (stanniocalcin 1)
- STC2 (stanniocalcin 2)
- TRIB3 (tribbles pseudokinase 3)
- VEGFA (vascular endothelial growth factor A)
- WIPI1 (WD repeat domain, phosphoinositide interacting 1)
- XBP1 (X-box binding protein 1)

Decreased expression (19):
- CTPS1 (CTP synthase 1)
- CDC25A (cell division cycle 25A)
- MYH10 (myosin heavy chain 10)
- ACTN1 (actinin alpha 1)
- NOP56 (NOP56 ribonucleoprotein)
- EFEMP1 (EGF-like fibulin extracellular matrix protein 1)
- UNG (uracil DNA glycosylase)
- GLIPR1 (GLI pathogenesis related 1)
- DICER1 (dicer 1, ribonuclease III)
- NOLC1 (nucleolar and coiled-body phosphoprotein 1)
- MCM6 (minichromosome maintenance complex component 6)
- POP5 (POP5 ribonuclease P/MRP subunit)
- TMPO (thymopoietin)
- RFC5 (replication factor C subunit 5)
- MRPS30 (mitochondrial ribosomal protein S30)
- NOP16 (NOP16 nucleolar protein)
- SRSF7 (serine and arginine rich splicing factor 7)
- PTDSS1 (phosphatidylserine synthase 1)
- CCN1 (cellular communication network factor 1)

Gene list: BRD-K68185022_Ursolic Acid_PC3_24.0_h_70.07_um
